Methylthiouracil_NCI-H2347
Homo sapiens, Harmonizome dataset Tahoe Therapeutics Tahoe 100M Perturbation Atlas

Methylthiouracil perturbation in NCI-H2347 cell line (Tahoe Therapeutics)

Set type: drug perturbation
Association: gene-drug perturbation associations by differential expression of gene following drug perturbation
Measurement: gene expression by RNA-seq

Increased expression (100):
FN1 FNDC3B POTEF TRIO ITGA2 NDRG1 PABPC1 TSC22D2 ERBIN GRB10 ASPH MYO6 SAMD4A FHIP1A ELL2 GPRC5A ADAM9 COPA LPP MBOAT2 GBE1 LIMCH1 PTK2 DCBLD2 FAM13A
ITCH EFNA5 DSCAM AKAP13 RALGPS2 MACF1 MYH9 CCNL1 FLNB LMO7 NPEPPS TMF1 MBNL1 SMURF1 UBR5 RCOR1 MAL2 PDLIM5 KDM6A STRN3 KMT2E SEC23A MYO5B KMT2C IGFBP3
UBA6 RICTOR NFKBIZ NAV2 CTNNA1 FAM3C APLP2 ARRDC3 PTPN12 CD109 EEF1A1 RNF145 ITGB1 ERRFI1 PLOD2 DYRK1A EXT1 MSN HELZ P4HA1 ALCAM JMJD1C NR3C1 LAMC2 BNIP3L
CDC73 ZFAND3 NAMPT ABL2 SGMS2 MARCHF6 RBM39 USP9X EZR RBPJ UBE2H TFG INPP4B SMAD3 RAB11FIP1 TPM3 RASA2 SPTBN1 VEGFA EIF4G2 IQGAP1 RUNX1 PPARD ZNF148 YTHDC1

Decreased expression (100):
FTL, PTMA, TMSB10, TPT1, GAPDH, RPL35A, RPLP1, HSPA5, RPL34, RPS8, RPS29, RPL23, RPLP2, ACTG1, RPS19, EIF1, RPS3, ISG15, RPS6, IFI27, RPL37A, S100A10, RPS13, RPS23, RPL8,
MT2A, RPL9, RPS27A, RPL12, IFI6, S100A6, RPS27, IFITM3, RPS14, G0S2, HSP90AA1, RPL31, RPS10, RPS25, RPS17, RPL38, RPL28, HSP90B1, RPL36, CSTB, RPL37, RPL19, RPS21, RPS24, HLA-B,
EEF1D, RPS12, RACK1, RPL32, RPL15, RPL11, RPS16, UQCRB, RPL36A, VIM, RPL27A, COXFA4L3, RPS15, RPS11, RPS20, UPP1, RPLP0, WSB1, IFITM1, CALM2, RPL35, RPL26, RPL30, RPL7A, RPL27,
IFI16, MDK, HMGB1, HMGB2, GNAS, CD63, S100A11, PHLDA2, RPS5, LGALS1, CALM1, HSPB1, HMGA1, ATP5F1E, KPNB1, IFIH1, RPL13A, PSMA7, MYL12A, COX7C, RPL5, SQSTM1, ENO1, GPX4, TBCA
